Organism: Homo sapiens
Source: KnockTF
Method: differential expression after knockdown or knockout of a transcription factor or cofactor; direction is not given

Most changed genes, in the source's order (500):
SCARNA16 ABCA10 AS3MT ALOXE3 SCG5 IGFBP3 ST14 SYT1 EFCAB5 SLC6A17 HIF3A MYH11 ACAN OR51E2 GOLGA6B CD274 COL10A1 GATA3 AMOT RGS18 TMEM169 NPAS2 DNAH11 NKX3-1 LRRN2
KNDC1 ADAMTS17 NECAB1 CHRNA9 KANK3 CELP C1orf210 RNF112 NLRP3 SATB1 IGFL2 SPMIP6 DNAH6 MARVELD3 STK32A GLDC OR51M1 TEX13B TIMP2 GBP3 USHBP1 DCLK2 TMEM221 CATSPER4 COLQ
KLHDC7B SPATA9 SDS TDRD10 MGLL HOMER2 WDFY4 PARVG IL17RD PLAC8 SERPINB8 LAIR1 SLFN11 ARMCX2 EGFL6 ASB12 IRGM GPC5 MAGED4B POPDC2 ACOT12 NKAIN1 RAPGEF4 ANKRD6 NHSL1
SYT14 EGFR OTOA HKDC1 OLFML2B ALPP LRRC2 NOD2 NLRP5 BTLA ATL1 CRIM1 NLRC5 SLC22A14 IL13 CXCL10 SDC2 BCHE PROX1 LOC100132215 COL4A6 IGSF9B HAL RAB36 HMOX1
ADAMTS7 COL2A1 RDH12 DDIT4L ADAMTSL3 GABRB1 MAP9 CIMIP2C PDE4B RUFY4 TSSK2 PVRIG RAB25 EMX1 KIF26B OR2AK2 MYL11 MDFIC HHATL FMO4 SEC14L5 CRHR1 HRH4 SCN1A DENND2A
STEAP2 PIGR HOXD4 SPATA31G1 ADRA2B SIGLEC14 SUSD4 ABCC6 PPP1R1B EDA CCDC110 FER1L4 CYTH4 DTNA TEKT2 ULK2 IGFBP5 DGKI FPR2 CUBN ACOT2 SERPINE2 SLC25A27 CTRC CHI3L2
MCTP1 LOC100240735 LYG2 LMO3 CNGB1 NRP1 FZD3 PDE4D MAN1C1 TEK TBX4 MCF2L SLC24A4 NTRK3 CAGE1 CDYL2 PODN KLHL33 LOC100379224 OR2L2 HCP5 ANKRD36BP2 CLLU1 LSP1 ITGA6
GHRL SYCP3 ADAM22 SPOCK2 CNGA1 ARAP2 FRY PIK3R5 CC2D2B DMRTC2 SAMD14 C1orf53 CAMK2B ZMYND15 CCDC40 NECTIN4 SYN2 WDR72 COL3A1 DRC3 DDO LOC100134368 KIF17 DUOX1 CPA2
DPYS HBB AQP6 SEMA3E LIAT1 FRG2 SYCE1L GJC2 PRODH2 BATF LOXL1 CPA5 H2AC4 IL15 PIGY SNORA71C CACNA1G DNAH9 ANO2 APBB1IP EDN1 KCNN2 TECTA UNC5A TNNC1
CD160 SEC16B MAGEA10 ATP13A4 RAI2 XAF1 ANO3 CRB1 SLCO1B1 TNS3 OIT3 LRRTM2 DCDC2 NLGN4X DRD2 CACNA2D4 ABCA9 PTPRN2 KLHL10 ITIH3 PITX2 GJB7 MYO7B ZPLD1 PKHD1
BNC2 LINC02908 SPATA8 TREML4 EYS NCCRP1 ZNF470 MYH6 CT47A1 CTSO TAS2R38 LOC93432 H2AB1 HNF1B TPO RPH3A TUBA3D CRIP1 ERG MEGF11 IL7R SSH3 SH3PXD2B ZNF534 FOSL2
ZSCAN5B TMEM31 PRKD1 FCGR1BP ANKRD20A2P MT1A SNCB LIM2 PON3 GNAT2 GATA4 GPR174 TGIF2LX EXTL1 SPMIP5 TLR1 ADAP2 TNFRSF9 FNDC7 GEM ARHGEF17 GARIN1B SLC9A7 SULT2A1 CNTNAP3
FGF8 IL33R FGF23 MYCT1 SFTPA1 TCP11 EPB41L4A CCL25 CD101 ZNF837 MAGED4 ZNF233 CXorf58 WDR49 TSGA10IP EXD1 FCER1A CAPS2 NUDT11 KRT222 HOTAIR ZBTB16 TFPI2 TMED6 ACTC1
AADAT KRT36 FGD2 XAGE3 CCDC146 NTS HNF4A MTUS2 ERMN NKD1 TNFRSF11A FAM50B NCF1C BGN PLPP5 TCEAL7 ZNF660 IFITM4P PDZD4 SOX15 RASSF6 CYTIP LAMC3 LRAT FBP2
ROPN1L DPPA2 BEX3 RAB40A ATP8B5P MIXL1 FOXD3 ADAMTS10 TNC BIRC7 OR2A20P PRKCE OPN1MW2 CBLC CPNE9 WDR64 LGALS4 CYP4F3 SLC2A10 FBLIM1 DZIP1L CSTA KCNA6 ULBP3 ALG1L1P
RASGRF1 LAMB4 IL12RB1 SUSD2 CABP7 NTSR1 MEFV SACK1E SGCA APOA4 CALCA CLIP4 TLX2 KIAA1217 HOXC11 TNFAIP6 C4BPB BMP4 PCSK2 SACK1C GDPD2 PTPRE CHRM3 DZIP1 GOLM1
MSI1 UGT2A3 ZNF365 FRAS1 ADAM21 HUNK ATP10D TRIM50 CIMIP5 NPAS3 PARP8 IFIT5 GRM1 MARVELD2 CABP1 TEKT4 SGCB ALPI ADORA1 PKNOX2 AMN SCN3B KIF5C RSPH10B2 C7orf33
MZB1 SLC26A5 IL17D KCNK7 HAP1 PRR18 CACNB4 ARHGEF37 CHST6 CCDC60 LRIT3 GOLGA8G RP1L1 ZBTB7C RTN4RL1 C3orf70 SPATA21 H3-5 SH2D5 NMB SYCP1 FOXD4L5 TAS2R13 LOC200772 CD302
PCDHAC1 RTL1 PGA5 CT45A1 H3C6 PKD1L3 CRLF1 MX2 COPZ2 SLC8A2 HLA-B CLEC4M SLCO3A1 SNRPN PITX3 OLAH LTA SYS1-DBNDD2 ALDH3A2 SH3D19 N4BP2L1 CR2 HAVCR1 B4GALT6 UACA
SIGLEC7 ADRA1D OR4F21 CD3E TNFRSF4 ADORA3 XAGE1B GGN ARHGAP44 VPREB3 SLC17A9 DUSP4 TRIM22 ERN2 C4orf36 MS4A15 UCP3 GBX2 PLPP4 KLK8 RNASE4 RUNX3 IL5RA WFS1 DNAI1

Perturbed factor: DDX20 (DataSet_04_050)
